Organism: Homo sapiens
Source: Enrichr library LINCS L1000 Chem Pert
Set type: genes differentially expressed after treatment with a drug or compound
Resource: https://clue.io/

Up-regulated or higher (45):
- HSD17B11 (hydroxysteroid 17-beta dehydrogenase 11)
- TXNIP (thioredoxin interacting protein)
- RGS4 (regulator of G protein signaling 4)
- MYH10 (myosin heavy chain 10)
- PRKAR2B (protein kinase cAMP-dependent type II regulatory subunit beta)
- CFI (complement factor I)
- CEACAM5 (CEA cell adhesion molecule 5)
- MTCL1 (microtubule crosslinking factor 1)
- ADAM10 (ADAM metallopeptidase domain 10)
- NTS (neurotensin)
- PCMTD2 (protein-L-isoaspartate (D-aspartate) O-methyltransferase domain containing 2)
- TRIB2 (tribbles pseudokinase 2)
- NELL2 (neural EGFL like 2)
- CD55 (CD55 molecule (Cromer blood group))
- CLIC5 (CLIC family member 5)
- ATP9A (ATPase phospholipid transporting 9A)
- NID2 (nidogen 2)
- THBS2 (thrombospondin 2)
- MAGED1 (MAGE family member D1)
- HMGN3 (high mobility group nucleosomal binding domain 3)
- LXN (latexin)
- FAM3C (FAM3 metabolism regulating signaling molecule C)
- VNN1 (vanin 1)
- BID (BH3 interacting domain death agonist)
- EEF1A2 (eukaryotic translation elongation factor 1 alpha 2)
- TSPAN8 (tetraspanin 8)
- PODXL (podocalyxin like)
- LBH (LBH regulator of Wnt signaling pathway)
- LGALS3BP (galectin 3 binding protein)
- SEL1L3 (SEL1L family member 3)
- AGR2 (anterior gradient 2, protein disulphide isomerase family member)
- PLAC8 (placenta associated 8)
- KRT18 (keratin 18)
- LY96 (lymphocyte antigen 96)
- GREM1 (gremlin 1, DAN family BMP antagonist)
- ALCAM (activated leukocyte cell adhesion molecule)
- TUSC3 (tumor suppressor candidate 3)
- PHLDA2 (pleckstrin homology like domain family A member 2)
- CEMIP (cell migration inducing hyaluronidase 1)
- RUNX1 (RUNX family transcription factor 1)
- NRN1 (neuritin 1)
- LDLR (low density lipoprotein receptor)
- CHN2 (chimerin 2)
- KRT19 (keratin 19)
- MDK (midkine)

Down-regulated or lower (49):
SPARCL1, PLTP, HERC5, ID3, PGAM1, LRRN3, KRT5, THBS4, PLOD2, CKB, GJA1, DDIT4, NRIP3, CYB5A, TMEM45A, KRT14, DST, NEBL, KDM3A, ETNPPL, SPP1, S100A2, MYBPC1, MMP3, ACOT9,
TNC, ROBO1, VEGFA, EGLN3, EIF1AX, EMP3, NFATC3, DIO2, PGK1, EDNRA, CD9, IGFBP3, CALML3, MT1E, CD24, DPT, ENO1, PRPF4, CAV1, CALML5, MMP12, G0S2, MYBL2, CCP110

Gene set: LJP006 PC3 24H-GDC-0941-0.37
